Organism: Homo sapiens
Source: Enrichr library LINCS L1000 Chem Pert
Set type: genes differentially expressed after treatment with a drug or compound
Resource: https://clue.io/

Up-regulated or higher (65):
- PHKA1 (phosphorylase kinase regulatory subunit alpha 1)
- PTPRF (protein tyrosine phosphatase receptor type F)
- SLC4A5 (solute carrier family 4 member 5)
- STK17A (serine/threonine kinase 17a)
- YME1L1 (YME1 like 1 ATPase)
- CCND2 (cyclin D2)
- ARID4B (AT-rich interaction domain 4B)
- FNBP1 (formin binding protein 1)
- BSPRY (B-box and SPRY domain containing)
- GMNN (geminin DNA replication inhibitor)
- TBC1D1 (TBC1 domain family member 1)
- NR0B1 (nuclear receptor subfamily 0 group B member 1)
- KHDRBS3 (KH RNA binding domain containing, signal transduction associated 3)
- CAPRIN1 (cell cycle associated protein 1)
- PSMA2 (proteasome 20S subunit alpha 2)
- ITGA8 (integrin subunit alpha 8)
- LPAL2 (lipoprotein(a) like 2 (pseudogene))
- IFNAR1 (interferon alpha and beta receptor subunit 1)
- ITGA7 (integrin subunit alpha 7)
- XK (X-linked Kx blood group antigen, Kell and VPS13A binding protein)
- GPD2 (glycerol-3-phosphate dehydrogenase 2)
- PCNA (proliferating cell nuclear antigen)
- ATP1B1 (ATPase Na+/K+ transporting subunit beta 1)
- NREP (neuronal regeneration related protein)
- GABRP (gamma-aminobutyric acid type A receptor subunit pi)
- DEFB1 (defensin beta 1)
- WASHC3 (WASH complex subunit 3)
- SNX11 (sorting nexin 11)
- KAT7 (lysine acetyltransferase 7)
- HUNK (hormonally up-regulated Neu-associated kinase)
- ITGB2 (integrin subunit beta 2)
- ELF5 (E74 like ETS transcription factor 5)
- ITGA2B (integrin subunit alpha 2b)
- IGF1R (insulin like growth factor 1 receptor)
- CYP2E1 (cytochrome P450 family 2 subfamily E member 1)
- SYNGR3 (synaptogyrin 3)
- PAX4 (paired box 4)
- CEP104 (centrosomal protein 104)
- PSG3 (pregnancy specific beta-1-glycoprotein 3)
- CES2 (carboxylesterase 2)
- SMC1A (structural maintenance of chromosomes 1A)
- IGHM (immunoglobulin heavy constant mu)
- NASP (nuclear autoantigenic sperm protein)
- AASS (aminoadipate-semialdehyde synthase)
- ZNF232 (zinc finger protein 232)
- RENBP (renin binding protein)
- ITIH4 (inter-alpha-trypsin inhibitor heavy chain 4)
- PTK2B (protein tyrosine kinase 2 beta)
- PPP3R1 (protein phosphatase 3 regulatory subunit B, alpha)
- MLEC (malectin)
- DDX4 (DEAD-box helicase 4)
- VAMP1 (vesicle associated membrane protein 1)
- PAH (phenylalanine hydroxylase)
- CPD (carboxypeptidase D)
- ERG28 (ergosterol biosynthesis 28 homolog)
- BTF3P11 (basic transcription factor 3 pseudogene 11)
- XPNPEP1 (X-prolyl aminopeptidase 1)
- DTL (denticleless E3 ubiquitin protein ligase adapter)
- DBI (diazepam binding inhibitor, acyl-CoA binding protein)
- FGFR3 (fibroblast growth factor receptor 3)
- IPO7 (importin 7)
- ITGB1BP1 (integrin subunit beta 1 binding protein 1)
- PPP1R14B (protein phosphatase 1 regulatory inhibitor subunit 14B)
- PLCE1 (phospholipase C epsilon 1)
- RPAIN (RPA interacting protein)

Down-regulated or lower (51):
- CLCNKB (chloride voltage-gated channel Kb)
- AKR1C3 (aldo-keto reductase family 1 member C3)
- HLF (HLF transcription factor, PAR bZIP family member)
- CALU (calumenin)
- ABHD2 (abhydrolase domain containing 2, acylglycerol lipase)
- DDIT4 (DNA damage inducible transcript 4)
- NOSIP (nitric oxide synthase interacting protein)
- DR1 (down-regulator of transcription 1)
- C6orf62 (chromosome 6 open reading frame 62)
- ATP9A (ATPase phospholipid transporting 9A)
- CACNB1 (calcium voltage-gated channel auxiliary subunit beta 1)
- EPRS1 (glutamyl-prolyl-tRNA synthetase 1)
- DHRS7 (dehydrogenase/reductase 7)
- HTRA1 (HtrA serine peptidase 1)
- ALPL (alkaline phosphatase, biomineralization associated)
- FOXG1 (forkhead box G1)
- FBXW10B (F-box and WD repeat domain containing 10B)
- DEPDC5 (DEP domain containing 5, GATOR1 subcomplex subunit)
- PTPRC (protein tyrosine phosphatase receptor type C)
- ATP2B1 (ATPase plasma membrane Ca2+ transporting 1)
- STAMBP (STAM binding protein)
- HEBP1 (heme binding protein 1)
- RADX (RPA1 related single stranded DNA binding protein, X-linked)
- CLINT1 (clathrin interactor 1)
- ADCY2 (adenylate cyclase 2)
- GABRA4 (gamma-aminobutyric acid type A receptor subunit alpha4)
- ZNF287 (zinc finger protein 287)
- DOK4 (docking protein 4)
- ABLIM1 (actin binding LIM protein 1)
- E2F4 (E2F transcription factor 4)
- ASAP3 (ArfGAP with SH3 domain, ankyrin repeat and PH domain 3)
- CCDC33 (coiled-coil domain containing 33)
- DLEC1 (DLEC1 cilia and flagella associated protein)
- TMEM230 (transmembrane protein 230)
- AKR1C1 (aldo-keto reductase family 1 member C1)
- TSPAN6 (tetraspanin 6)
- CRK (CRK proto-oncogene, adaptor protein)
- FEV (FEV transcription factor, ETS family member)
- CEP83 (centrosomal protein 83)
- B4GALT7 (beta-1,4-galactosyltransferase 7)
- COLEC11 (collectin subfamily member 11)
- ADAMTS7 (ADAM metallopeptidase with thrombospondin type 1 motif 7)
- CCHCR1 (coiled-coil alpha-helical rod protein 1)
- HLTF (helicase like transcription factor)
- CCDC40 (coiled-coil domain 40 molecular ruler complex subunit)
- BEX4 (brain expressed X-linked 4)
- FMO2 (flavin containing dimethylaniline monoxygenase 2)
- TIPARP (TCDD inducible poly(ADP-ribose) polymerase)
- MTMR7 (myotubularin related protein 7)
- TSPOAP1 (TSPO associated protein 1)
- KLK13 (kallikrein related peptidase 13)

Gene set: CPC002 HA1E 24H-pd 160170-10.0
